# GSE186460 3 V 2 BARICITINIB HUMAN

Organism: Homo sapiens
Source: Enrichr library RummaGEO DrugPerturbations 2025
Set type: genes differentially expressed after treatment with a drug or compound
Resource: https://rummageo.com/

Down-regulated or lower (23):
ARHGEF38, IL1R1, PARP9, SEMA4B, STAT1, KCNQ3, MAP3K6, IFIT1, KDR, P2RY6, GSDMC, STAT3, OSMR, PROS1, PELI1, MBD4, SOCS3, GALNT6, RASAL2, IFI44, ANKRD50, AKAP6, VMP1

Study: GSE186460
